CPC013 NPC 24H-BRD-A90643929-10.0
Homo sapiens, Enrichr library LINCS L1000 Chem Pert

Set type: genes differentially expressed after treatment with a drug or compound
Resource: https://clue.io/

Up-regulated or higher (72):
- ABI2 (abl interactor 2)
- ADH5 (alcohol dehydrogenase 5 (class III), chi polypeptide)
- AK2 (adenylate kinase 2)
- AKR1C1 (aldo-keto reductase family 1 member C1)
- ALG8 (ALG8 alpha-1,3-glucosyltransferase)
- ANK1 (ankyrin 1)
- ANP32A (acidic nuclear phosphoprotein 32 family member A)
- APBB2 (amyloid beta precursor protein binding family B member 2)
- APEH (acylaminoacyl-peptide hydrolase)
- ARFGAP1 (ARF GTPase activating protein 1)
- ASCL1 (achaete-scute family bHLH transcription factor 1)
- ASRGL1 (asparaginase and isoaspartyl peptidase 1)
- ATP1B1 (ATPase Na+/K+ transporting subunit beta 1)
- BTF3P11 (basic transcription factor 3 pseudogene 11)
- CASKIN2 (CASK interacting protein 2)
- CCL25 (C-C motif chemokine ligand 25)
- CD40 (CD40 molecule)
- CDH3 (cadherin 3)
- CDHR1 (cadherin related family member 1)
- CLN3 (CLN3 lysosomal/endosomal transmembrane protein, battenin)
- CLN5 (CLN5 lysosomal BMP synthase)
- CNPPD1 (cyclin Pas1/PHO80 domain containing 1)
- COL4A6 (collagen type IV alpha 6 chain)
- COL8A2 (collagen type VIII alpha 2 chain)
- COPS8 (COP9 signalosome subunit 8)
- CRLF1 (cytokine receptor like factor 1)
- CTF1 (cardiotrophin 1)
- CTTN (cortactin)
- ECD (ecdysoneless cell cycle regulator)
- ERLIN1 (ER lipid raft associated 1)
- FAM234B (family with sequence similarity 234 member B)
- FOXRED2 (FAD dependent oxidoreductase domain containing 2)
- GALR2 (galanin receptor 2)
- GAR1 (GAR1 ribonucleoprotein)
- GBX2 (gastrulation brain homeobox 2)
- GUF1 (GTP binding elongation factor GUF1)
- HDGFL3 (HDGF like 3)
- HUNK (hormonally up-regulated Neu-associated kinase)
- HUS1 (HUS1 checkpoint clamp component)
- ITGA7 (integrin subunit alpha 7)
- ITGB4 (integrin subunit beta 4)
- KAT8 (lysine acetyltransferase 8)
- KCNF1 (potassium voltage-gated channel modifier subfamily F member 1)
- MIS18A (MIS18 kinetochore protein A)
- MLEC (malectin)
- MVB12B (multivesicular body subunit 12B)
- NPEPL1 (aminopeptidase like 1)
- NRG1 (neuregulin 1)
- OTOF (otoferlin)
- PARD3 (par-3 family cell polarity regulator)
- PKLR (pyruvate kinase L/R)
- PMAIP1 (phorbol-12-myristate-13-acetate-induced protein 1)
- PRKAG2 (protein kinase AMP-activated non-catalytic subunit gamma 2)
- PTK2B (protein tyrosine kinase 2 beta)
- RAD51C (RAD51 paralog C)
- RBKS (ribokinase)
- RBM15B (RNA binding motif protein 15B)
- REEP4 (receptor accessory protein 4)
- RPAP1 (RNA polymerase II associated protein 1)
- RRP8 (ribosomal RNA processing 8)
- RTN3 (reticulon 3)
- SLC25A13 (solute carrier family 25 member 13)
- SLC27A3 (solute carrier family 27 member 3)
- SMC1A (structural maintenance of chromosomes 1A)
- SYNGR3 (synaptogyrin 3)
- UBR7 (ubiquitin protein ligase E3 component n-recognin 7)
- VIPAS39 (VPS33B interacting protein, apical-basolateral polarity regulator, spe-39 homolog)
- WDR7 (WD repeat domain 7)
- WNT7A (Wnt family member 7A)
- WSB2 (WD repeat and SOCS box containing 2)
- XK (X-linked Kx blood group antigen, Kell and VPS13A binding protein)
- ZKSCAN5 (zinc finger with KRAB and SCAN domains 5)

Down-regulated or lower (67):
- BBLN (bublin coiled coil protein)
- DTNA (dystrobrevin alpha)
- CDK10 (cyclin dependent kinase 10)
- ZNHIT2 (zinc finger HIT-type containing 2)
- COL11A1 (collagen type XI alpha 1 chain)
- HNRNPL (heterogeneous nuclear ribonucleoprotein L)
- ECEL1 (endothelin converting enzyme like 1)
- DAPK3 (death associated protein kinase 3)
- ATP6V1F (ATPase H+ transporting V1 subunit F)
- ATP2B2 (ATPase plasma membrane Ca2+ transporting 2)
- DHRS2 (dehydrogenase/reductase 2)
- COL16A1 (collagen type XVI alpha 1 chain)
- ECHDC1 (ethylmalonyl-CoA decarboxylase 1)
- PPIB (peptidylprolyl isomerase B)
- BLOC1S1 (biogenesis of lysosomal organelles complex 1 subunit 1)
- OXCT1 (3-oxoacid CoA-transferase 1)
- CD7 (CD7 molecule)
- FAS (Fas cell surface death receptor)
- ADCY2 (adenylate cyclase 2)
- ATF6 (activating transcription factor 6)
- CD27 (CD27 molecule)
- HESX1 (HESX homeobox 1)
- SATB1 (SATB homeobox 1)
- HAVCR1 (hepatitis A virus cellular receptor 1)
- DYNC1LI2 (dynein cytoplasmic 1 light intermediate chain 2)
- ZMYM2 (zinc finger MYM-type containing 2)
- CRB1 (crumbs cell polarity complex component 1)
- CACNA1C (calcium voltage-gated channel subunit alpha1 C)
- FAM149B1 (family with sequence similarity 149 member B1)
- PPID (peptidylprolyl isomerase D)
- GPRASP3 (G protein-coupled receptor associated sorting protein family member 3)
- PAFAH1B3 (platelet activating factor acetylhydrolase 1b catalytic subunit 3)
- APBA1 (amyloid beta precursor protein binding family A member 1)
- ZSCAN12 (zinc finger and SCAN domain containing 12)
- PUF60 (poly(U) binding splicing factor 60)
- ERBIN (erbb2 interacting protein)
- ADGRB3 (adhesion G protein-coupled receptor B3)
- ATF7IP (activating transcription factor 7 interacting protein)
- C6orf62 (chromosome 6 open reading frame 62)
- CD86 (CD86 molecule)
- RETREG2 (reticulophagy regulator family member 2)
- OR7C1 (olfactory receptor family 7 subfamily C member 1)
- ZYX (zyxin)
- AGBL2 (AGBL carboxypeptidase 2)
- SBSPON (somatomedin B and thrombospondin type 1 domain containing)
- FUBP1 (far upstream element binding protein 1)
- DAPK2 (death associated protein kinase 2)
- BLNK (B cell linker)
- FBXL12 (F-box and leucine rich repeat protein 12)
- KIAA0319L (KIAA0319 like)
- EPS15 (epidermal growth factor receptor pathway substrate 15)
- CHEK1 (checkpoint kinase 1)
- EHD2 (EH domain containing 2)
- ARHGAP33 (Rho GTPase activating protein 33)
- BTBD7 (BTB domain containing 7)
- DNAJC1 (DnaJ heat shock protein family (Hsp40) member C1)
- BAD (BCL2 associated agonist of cell death)
- RITA1 (RBPJ interacting and tubulin associated 1)
- ADGRE3 (adhesion G protein-coupled receptor E3)
- CYP51A1 (cytochrome P450 family 51 subfamily A member 1)
- ABCC3 (ATP binding cassette subfamily C member 3)
- ATF5 (activating transcription factor 5)
- AGRN (agrin)
- CCHCR1 (coiled-coil alpha-helical rod protein 1)
- KPNA6 (karyopherin subunit alpha 6)
- STAMBP (STAM binding protein)
- COL10A1 (collagen type X alpha 1 chain)
